Er Muc1 Kidney Brd4780 GSE129942 2
Homo sapiens, Enrichr library RNAseq Automatic GEO Signatures Human

Study: GSE129942
Set type: genes differentially expressed between conditions of a GEO RNA-seq study

Up-regulated or higher (250):
TP53INP1, TMEM41B, MTDH, TMEM45A, GOT1, COPB2, SELENOK, MIA2, GHITM, WIPI1, SLC2A10, MYDGF, MON1B, TMEM39A, ARK2C, CADPS2, SURF4, PDIA4, ATP8B2, TBL2, CLCN3, SEC61B, HSD17B7, SCYL1, USO1,
DNAJC10, ERLEC1, HSP90B1, GOLGA2, SLFN11, HKDC1, PAPSS2, HSPD1, TMEM167A, SHC1, DDIT3, SLC31A1, PTX3, TIMM17A, MANF, ARF1, STT3B, SEC61A1, P4HB, TMED9, DERL1, SEC63, GOLT1B, TMED10, CLPTM1L,
TBC1D8B, DNAJC3, COPZ1, SPCS3, BET1L, ANXA1, ALDH18A1, JTB, TMED7-TICAM2, MLEC, KDELR2, CDK2AP2, CXCL8, TMEM125, SIL1, PLPP5, MSTO1, COPG1, RPN1, ALG12, SYVN1, TMED7, NT5DC2, BCAT1, STARD4,
SEPTIN5, ARCN1, EIF2AK3, FKBP2, PRRC1, PMM2, POFUT2, COPB1, LMAN1, YIPF2, TMEM214, AP3D1, ERP44, SEC11C, SND1, COPA, DDOST, RAB1A, GTPBP2, GORASP2, TMEM263, ARMCX3, HDLBP, MAP1LC3B, CREB3,
SEC61G, CANX, HSD17B4, TM9SF2, DERL3, TXNDC5, ALG5, MAFG, NUCB2, HSPA13, MOGS, CALR, HYOU1, SLC35B1, SGTB, GMPPB, SEL1L, SLC39A14, PDGFRL, PYGB, CYB561, POLR3D, PYCR1, CKAP4, TXNDC11,
RCN3, DDR2, B9D1, SSR2, CDC42EP3, PDIA6, ARL1, HID1, SUCO, TIMM10B, SEC13, OSCAR, PDXDC1, TNFRSF10B, PRKAB2, PDIA5, RCN1, ERO1B, LOX, ACBD3, CCNA1, NFE2L1, EREG, SLC35A2, WARS1,
LARP6, ATP2A2, YIPF5, MINDY2, SEC24A, PDIA3, XBP1, GMPPA, CFAP36, TMED2, HERPUD1, FAM114A1, NIBAN1, GOLGA5, CALU, GDF15, RAB5B, MAPK6, CHPF2, ATG13, SARAF, EIF2A, GOLGA3, BTG1, PRKCE,
MCFD2, MAGED2, OSTC, TMED3, STT3A, TRAM1, YIF1A, DNAJB9, GNL3, MAGEH1, OSBP, TXNDC15, MORF4L2, SERP1, SRPRA, SRM, RHOQ, UGGT1, MAGED1, RUSF1, UGDH, SDF2L1, EDEM1, DERL2, HSPA5,
FKBP14, P4HA2, SEC22B, HMGCR, PPP1R15A, ADGRG1, SEC24D, CCPG1, ALDH1L2, COG6, SLC6A9, SEC23A, MAGT1, LZTFL1, PPIB, GFPT1, LRRC59, SLC33A1, SEC31A, SPCS2, ARFGAP3, AKR1A1, PLA2G12A, CRELD1, SSR3,
OS9, ARF4, PGM3, TMEM50B, ENTPD7, RPL10, MOCOS, SLC39A7, SELENOS, SSR1, MIA3, CRELD2, FKBP11, AREG, UFM1, TVP23C-CDRT4, SLC30A5, TMF1, DNAJB11, BEX2, TTC3, UBFD1, KDELR3, NUS1, IDH1

Down-regulated or lower (250):
AADAT, ACACB, ADGRB2, ADORA1, AJAP1, ALG6, AMIGO1, ANAPC7, ANK1, ANK3, ARHGEF16, ARHGEF26, AS3MT, ASF1B, ASRGL1, ATAD2, ATL1, BDH2, BMPR1B, BRIP1, C1QTNF2, CAMK4, CAPN5, CASP6, CCDC138,
CCNE2, CDC7, CDCA7, CDH2, CDH24, CDH6, CDK2, CDKN2AIP, CENPM, CENPP, CEP68, CGN, CHAC2, CHAF1B, CHRM3, CHRNA5, CHST9, CLN6, COLGALT1, CPNE2, CRACD, CRIP1, CTPS1, DAGLB, DCLRE1B,
DCTPP1, DDB2, DEAF1, DEPDC7, DHFR, DMD, DNA2, DONSON, DTL, DZIP1, E2F1, E2F2, E2F8, EFL1, EHMT2, ELOVL2, EPB41L2, EPHB2, EPS8, FAM111B, FAM171A2, FAM241B, FANCA, FBXL7, FGFR2,
FHOD3, FKBP5, FMN2, FN3KRP, FOXRED2, FSD1, GCHFR, GINS2, GJB2, GLIPR2, GLYATL2, GPR137C, GPRC5B, GPRIN1, GREM1, GSS, HADH, HAUS1, HAUS5, HLA-DMB, HMCES, HMGN3, HNRNPLL, HPRT1, HPS5,
HSD3B7, HSPA4L, ICMT, IGFBP4, IL17RB, IL27RA, ILDR2, IQCC, ISOC1, ITPR3, KANK2, KCNH1, KHK, KITLG, KLHL23, LAMB1, LGR5, LIMK2, LRRC20, LRRCC1, LYPD1, MACROH2A2, MAST2, MCAM, MCC,
MCCC1, MCM10, MCM4, MCM6, MCM7, MGAT4B, MMP24, MND1, MNS1, MOB3B, MPP2, MSH2, MTHFD1, MTSS1, MYB, MYBL2, NETO2, NEXN, NR2C2AP, NUDT17, OGDHL, ORC1, OSBPL1A, OXTR, PAFAH1B3,
PAK1, PALLD, PAQR4, PASK, PCLAF, PDE1A, PEAR1, PER3, PHLDB1, PKIA, PLCD3, PLCG1, PLEKHA7, PLPP2, PMF1, PMP22, PPM1L, PRELID3A, PREX1, PRIM1, PRMT7, PRXL2B, PTGR1, PUS7, PYGO2,
RAB15, RAB23, RAD23A, RAD54B, RAI14, RASL11B, RBBP8, RCBTB2, RFC2, RFC5, RFTN1, RHOC, RNASEH2A, RP5-850E9.3, RRM1, RRM2, SETDB2, SIGMAR1, SKA3, SKP2, SLC16A14, SLC25A10, SLC25A12, SLC29A1, SLC35A1,
SLC37A4, SLC44A2, SLC8A1, SLCO2A1, SMOX, SNRPA, SNTA1, ST3GAL4, STK32B, STOX1, STRIP2, SURF2, TANGO6, TAX1BP3, TCF7, TCHP, TEAD4, TEF, TEX15, TEX264, TGM2, THEM6, TIMP2, TIPIN, TMEM106C,
TMEM14A, TMOD1, TNFAIP8, TNFRSF21, TOMM34, TTLL12, TUBG1, TYMS, TYRO3, TYSND1, UCK1, UHRF1, ULBP1, ULK3, VASH2, WDHD1, WDR76, WSCD1, WWC1, YWHAH, ZC2HC1A, ZFYVE19, ZNF185, ZNF569, ZWINT
